Organism: Homo sapiens
Source: Harmonizome dataset CM4AI KOLF21J CRISPRi Gene Perturbation Atlas
Set type: gene perturbation
Association: gene-gene perturbation associations by differential expression of gene A following perturbation of gene B
Measurement: gene expression by RNA-seq

Increased expression (231):
TLR9, BMP3, SP5, SP9, HMX2, CHRNB3, NMUR2, HIC1, HES2, TBX3, PTK6, DDX28, HCST, TDRD9, OR2AJ1, MIA, KHDC3L, CD68, NPIPA3, SETSIP, S100B, SPAG8, OXER1, LTB, DNAH8,
ANGPTL5, HEPACAM, ANXA8, MTTP, PARVG, ACE2, FRK, NLRP5, GSC, PCDHGA12, PRSS21, CELA2A, MEIG1, CD34, ISLR2, CLEC17A, LYZL1, PTGER4, HNF4A, SLC5A1, FGD2, TUBA3E, TRH, HEATR9, ANKRD22,
UGT1A8, CCDC17, MAP3K7CL, PCDHA5, CEMP1, NTRK2, SRL, FABP9, SIX3, SIX6, TMPRSS11A, FAM90A26, CATSPERH, PKP1, DEFB1, ARSF, REN, GFI1, OTUD6A, PTGFR, OR2A14, HAPLN2, F8A2, GPR20, GPR21,
C19orf67, VIT, CCL5, GJB1, HBA1, LGALS7B, CSTL1, FNDC7, SSTR5, PTGER1, CLRN2, MUC13, CFAP276, ATOH1, MYMK, P2RX2, MDFIC2, C20orf144, ZC3H11D, WNT7B, SCGB1D2, ODF4, NOX1, PRAMEF12, HMGCS2,
LAIR1, HKDC1, CDH19, PSKH2, TLR10, CFAP61, TPPP3, IGIP, ERVV-1, CCDC78, PLA2G5, ZNF831, GOLGA8S, DMRTB1, CFB, CIMIP2B, CIMAP1D, GCGR, SCNN1B, PDCD1LG2, SIGLEC15, CIMAP1B, B4GALNT1, CDH17, GPR61,
ADGRD1, APOH, OR52E4, CD80, NEURL3, GEMIN7, PATE1, VTCN1, TMPRSS4, ADGRF4, CAPN9, CYP51A1, FOXC1, RTN4RL1, C10orf90, ARGFX, FOXP3, SYTL4, BIN2, GRAP, DUOXA1, ANKRD2, PRR15L, TBC1D21, TMEM132D,
MRLN, CNTF, ERICH3, RAD21L1, GARIN3, OXGR1, MAJIN, SYNE3, TFAP2A, SOFU1, AQP7, CIDEA, GIPC3, COL11A2, OR8H1, OR9Q1, STING1, RAB6D, PCDHGB1, FPR3, CDC7, GTF2H5, ALKBH8, SRPK2, INHBE,
RIOX2, SPMIP6, DTX1, TSC22D1, NDUFA12, ILRUN, CCDC74A, POU2F1, ZNF322, TEX19, USP54, ZC3H13, SMG9, PRKAR1A, PHLDB3, NRP1, PTGER3, SSC5D, ITGAM, EEF1A2, RIC3, WNT5A, CHPF, GPM6B, CCNC,
FBRS, FOXL2, ZNF491, CSGALNACT2, KLHL29, NUTM2G, CLASP1, B3GALT4, ADAMTS1, TMEM167A, CPNE8, AXL, TPM1, SRGAP2, NBN, CRABP2, FAN1, PPP1R3E, NIBAN2, ZCCHC8, GSTCD, MRPL55, DUSP16, PNPLA3, P4HTM,
EPS15, MLKL, PIK3R3, IL12RB2, MAP3K12, TMEM131L

Decreased expression (135):
- OR2H2 (olfactory receptor family 2 subfamily H member 2)
- RFPL2 (ret finger protein like 2)
- LYST (lysosomal trafficking regulator)
- PCDHB4 (protocadherin beta 4)
- NXPH3 (neurexophilin 3)
- NXPH4 (neurexophilin 4)
- SPINK1 (serine peptidase inhibitor Kazal type 1)
- F11 (coagulation factor XI)
- SPAM1 (sperm adhesion molecule 1)
- DERL3 (derlin 3)
- P2RX7 (purinergic receptor P2X 7)
- CFAP54 (cilia and flagella associated protein 54)
- RERGL (RERG like)
- RNF222 (ring finger protein 222)
- DEFB134 (defensin beta 134)
- FZD9 (frizzled class receptor 9)
- FZD1 (frizzled class receptor 1)
- CCNO (cyclin O)
- GPR179 (G protein-coupled receptor 179)
- POPDC2 (popeye domain cAMP effector 2)
- MYBPHL (myosin binding protein H like)
- PIGA (phosphatidylinositol glycan anchor biosynthesis class A)
- LGALS12 (galectin 12)
- FMO3 (flavin containing dimethylaniline monoxygenase 3)
- RAG1 (recombination activating 1)
- RIN1 (Ras and Rab interactor 1)
- NSG2 (neuronal vesicle trafficking associated 2)
- AOC2 (amine oxidase copper containing 2)
- MARCHF10 (membrane associated ring-CH-type finger 10)
- PEAK3 (PEAK family member 3)
- SMIM43 (small integral membrane protein 43)
- CCDC177 (coiled-coil domain containing 177)
- TBC1D3L (TBC1 domain family member 3L)
- LOC124901449 (uncharacterized LOC124901449)
- IZUMO4 (IZUMO family member 4)
- IRF5 (interferon regulatory factor 5)
- DMBX1 (diencephalon/mesencephalon homeobox 1)
- OTUD1 (OTU deubiquitinase 1)
- CALR3 (calreticulin 3)
- CTXN2 (cortexin 2)
- SMIM17 (small integral membrane protein 17)
- MYOT (myotilin)
- TMEM171 (transmembrane protein 171)
- DCUN1D3 (defective in cullin neddylation 1 domain containing 3)
- RAP2B (RAP2B, member of RAS oncogene family)
- FBXL6 (F-box and leucine rich repeat protein 6)
- CC2D2B (coiled-coil and C2 domain containing 2B)
- ZNF562 (zinc finger protein 562)
- VWA5B1 (von Willebrand factor A domain containing 5B1)
- PRLR (prolactin receptor)
- HLA-B (major histocompatibility complex, class I, B)
- ZNF784 (zinc finger protein 784)
- LRRC8E (leucine rich repeat containing 8 VRAC subunit E)
- GALK1 (galactokinase 1)
- PBX4 (PBX homeobox 4)
- RFTN2 (raftlin family member 2)
- ZNF75D (zinc finger protein 75D)
- FBXO16 (F-box protein 16)
- TRMT9B (tRNA methyltransferase 9B (putative))
- ARL11 (ARF like GTPase 11)
- LEKR1 (leucine, glutamate and lysine rich 1)
- TP53BP2 (tumor protein p53 binding protein 2)
- GPRIN2 (G protein regulated inducer of neurite outgrowth 2)
- FKBP2 (FKBP prolyl isomerase 2)
- CLTC (clathrin heavy chain)
- TM4SF18 (transmembrane 4 L six family member 18)
- DENND2B (DENN domain containing 2B)
- MAGEE1 (MAGE family member E1)
- IGSF10 (immunoglobulin superfamily member 10)
- RGL4 (ral guanine nucleotide dissociation stimulator like 4)
- ACADSB (acyl-CoA dehydrogenase short/branched chain)
- LILRB3 (leukocyte immunoglobulin like receptor B3)
- H2AC16 (H2A clustered histone 16)
- NR1D1 (nuclear receptor subfamily 1 group D member 1)
- MMACHC (metabolism of cobalamin associated C)
- ABHD14B (abhydrolase domain containing 14B)
- FXYD5 (FXYD domain containing ion transport regulator 5)
- SARDH (sarcosine dehydrogenase)
- TARS3 (threonyl-tRNA synthetase 3)
- DOLPP1 (dolichyldiphosphatase 1)
- SHISAL2A (shisa like 2A)
- MIXL1 (Mix paired-like homeobox)
- PBX2 (PBX homeobox 2)
- GAB3 (GRB2 associated binding protein 3)
- RGPD6 (RANBP2 like and GRIP domain containing 6)
- DNAJB9 (DnaJ heat shock protein family (Hsp40) member B9)
- SH3BP5L (SH3 binding domain protein 5 like)
- RYR2 (ryanodine receptor 2)
- NOS3 (nitric oxide synthase 3)
- FRAT1 (FRAT regulator of Wnt signaling pathway 1)
- USP44 (ubiquitin specific peptidase 44)
- PPM1N (protein phosphatase, Mg2+/Mn2+ dependent 1N (putative))
- GANC (glucosidase alpha, neutral C)
- ATP5MJ (ATP synthase membrane subunit j)
- C19orf44 (chromosome 19 open reading frame 44)
- GRAMD4 (GRAM domain containing 4)
- ARID5A (AT-rich interaction domain 5A)
- INSL6 (insulin like 6)
- SMIM8 (small integral membrane protein 8)
- SYTL5 (synaptotagmin like 5)
- CENPH (centromere protein H)
- AP4S1 (adaptor related protein complex 4 subunit sigma 1)
- SDC3 (syndecan 3)
- DDHD2 (DDHD domain containing 2)
- RASGRF2 (Ras protein specific guanine nucleotide releasing factor 2)
- LMNB1 (lamin B1)
- TFRC (transferrin receptor)
- MEA1 (male-enhanced antigen 1)
- UBN2 (ubinuclein 2)
- PLEKHA3 (pleckstrin homology domain containing A3)
- USP51 (ubiquitin specific peptidase 51)
- FBXL2 (F-box and leucine rich repeat protein 2)
- MYCBP (MYC binding protein)
- NDC80 (NDC80 kinetochore complex component)
- BNIP1 (BCL2 interacting protein 1)
- SF3B1 (splicing factor 3b subunit 1)
- STK32C (serine/threonine kinase 32C)
- NHERF2 (NHERF family PDZ scaffold protein 2)
- ACAA1 (acetyl-CoA acyltransferase 1)
- NAA15 (N-alpha-acetyltransferase 15, NatA auxiliary subunit)
- ALKBH7 (alkB homolog 7, RNA demethylase)
- ASAH1 (N-acylsphingosine amidohydrolase 1)
- TBC1D31 (TBC1 domain family member 31)
- GPR75-ASB3 (GPR75-ASB3 readthrough)
- NUDT22 (nudix hydrolase 22)
- SMC2 (structural maintenance of chromosomes 2)
- TNXB (tenascin XB)
- MAPK12 (mitogen-activated protein kinase 12)
- CMC1 (C-X9-C motif containing 1)
- HILPDA (hypoxia inducible lipid droplet associated)
- SAP30 (Sin3A associated protein 30)
- GPC6 (glypican 6)
- RBMS3 (RNA binding motif single stranded interacting protein 3)
- FBXO30 (F-box protein 30)
- YTHDF1 (YTH N6-methyladenosine RNA binding protein F1)

Gene list: REC8
REC8 meiotic recombination protein. This gene encodes a member of the kleisin family of SMC (structural maintenance of chromosome) protein partners. The protein localizes to the axial elements of chromosomes during meiosis in both oocytes and spermatocytes. In the mouse, the homologous protein is a key component of the meiotic cohesion complex, which regulates sister chromatid cohesion and recombination between homologous chromosomes. Multiple alternatively spliced variants, encoding the same protein, have been found for this gene. [provided by RefSeq, Jul 2008] (NCBI Entrez Gene Database, 9985)
